UBA1
Homo sapiens, Harmonizome dataset LINCS L1000 CMAP CRISPR Knockout Consensus Signatures

ubiquitin-like modifier activating enzyme 1. The protein encoded by this gene catalyzes the first step in ubiquitin conjugation to mark cellular proteins for degradation. This gene complements an X-linked mouse temperature-sensitive defect in DNA synthesis, and thus may function in DNA repair. It is part of a gene cluster on chromosome Xp11.23. Alternatively spliced transcript variants that encode the same protein have been described. [provided by RefSeq, Jul 2008] (NCBI Entrez Gene Database, 7317)

Link: https://ncbi.nlm.nih.gov/gene/7317
Set type: gene perturbation
Association: gene-gene associations by differential expression of gene A following perturbation of gene B
Measurement: gene expression by L1000 assay

Increased expression (250):
PUF60, CXCL8, HSPA1A, OXTR, KLF6, TNFAIP3, PADI2, EPHB2, IFI27, ALOX5AP, HMGCS2, SLC12A2, JMJD6, RBM34, MAP7, CA2, ITM2C, MARCKS, IER5, RCAN1, FCGBP, MATN2, CX3CR1, MT1X, PITX3,
SATB2, CDKN1A, CNTN1, KLK6, ABLIM1, NOLC1, HSP90AA1, PTHLH, MAP1LC3B, MCL1, S100P, ASCL1, STK17A, TUBB2A, MYOF, TFF3, FGF1, HBEGF, SCGB2A1, CRYAB, PMP2, FABP7, XIC, ISG20, CHD7,
CORO1A, LEF1, TM9SF3, S100A8, TCF7, HSPH1, KLF4, EDN3, CLTB, ZFP36, KRT14, KIF5C, S100A10, HSPA2, EIF2S3, ALCAM, AZIN1, RASSF2, ZMAT3, IL32, NPIPB3, HSPA8, RIPK2, MAP4K4, ATF3,
CRK, KLK10, TARP, NRCAM, TGFBI, ZYX, C3, PMAIP1, RHOBTB3, TNFRSF10B, GNA13, RAB11FIP1, GAB2, HSPA5, GRAMD2B, KRT23, HACD3, TENT5A, SLC26A3, NPM1, POPDC3, PEA15, CLDN8, AOC1, HOMER1,
FAM107A, PLAUR, SLPI, PALLD, PTGER4, HSPD1, NEBL, RUNX3, PLAT, P4HA2, RGS10, SLC2A1, PI3, ADAM10, ABAT, SERPINB2, P2RX5, OLFML2A, QPRT, COG7, AGPS, IKBKE, PRKCQ, CD3D, NCALD,
ANXA1, DDX21, SPATS2L, RELB, PSAP, GPM6B, C8orf33, PLP1, BIK, LIF, LCN2, PRNP, CXCL12, ZIC1, SGPL1, LIPG, TGFBR2, EIF5, CREB3L1, BID, GOLT1B, SERPINE2, ABCG2, BAMBI, KRT81,
LMCD1, LCP1, ATP8B1, DOCK10, MED6, GPRC5A, IRS2, S100A11, OGA, SPON1, RFTN1, LPXN, AREG, UQCRH, CTSB, ARAP2, CAST, MT1F, SCG5, HMOX1, SCRIB, DHRS2, HSPB8, LRP4, S100A9,
KLK7, SAT1, KPNA4, SNAI2, FOSB, SGK1, CTSG, GLIPR1, BCL2A1, POU4F1, ME2, ESRP1, GGH, EEF1D, TRIM16, IL6, LGALS3, SP100, BCAS1, PABPC3, IRF4, SPOCK2, ADAM17, BTG1, NFKBIA,
ARHGEF3, ANXA2P2, DCBLD2, FAR2, DCP1A, IL20RA, CHORDC1, BHLHE41, COL9A3, PEG10, GRIA2, LBH, GTF2H2B, TSC22D1, BAALC, RUBCNL, GPR137B, MPPED2, FOSL1, MPO, LASP1, TRIM29, ZNF721, KLF5, MYB,
UGT2B28, GPM6A, LGALS3BP, ERAP2, RNASET2, TRAF3IP2, RSL1D1, IER3, FLT3, RBM39, AGT, LAPTM5, CST7, GSN, CSTA, FABP5, RNF125, KBTBD11, KHDRBS3, TMEM255A, CEACAM7, TIGAR, TAC1, RAB3GAP2, RNFT1

Decreased expression (248):
RPS4Y1 TMSB15A ASPN SLC6A8 TFPI MGP CD40 DAPK1 KDM5D SLC3A1 DCXR SLC37A4 FASN CHEK2 GCHFR IMPA2 DNMT3A CXCL9 TBC1D9 KCNS3 ARNT2 GULP1 NDN PLN ALDH3A2
TPSAB1 EIF1AY VKORC1 COMP PLA2G4A BST2 TMEM158 PPP1R3C TMT1A FBLN1 ANXA10 MRPL12 PRDX2 IDO1 TBC1D16 ELOVL6 COL1A2 CPB1 DPM3 THY1 ADGRF5 PTGER3 CAMKK2 IFT81 GAS1
ANXA4 TMEM106B COL10A1 GSTT1 TMC5 PFKL DPT DDAH1 KIF20A ISYNA1 PLD3 SLC25A14 NUDT1 GUCY1A1 IGFBP1 NRGN RAMP1 FST CADPS2 RARRES2 TSPAN4 CCDC92 SERPINF1 CHRDL1 PPP1R1A
NTS TECR FADS1 MEIS2 GNG11 PDGFC TGFB1 PIN1 H1-10 MOXD1 TM7SF2 RAPSN SUB1 SFTPA2 CSRP3 FXYD2 LTBP1 LYZ NQO2 TMX4 VARS1 FAM13A RNF5 STK39 RBPMS
DPYD LRBA PIMREG FCGRT FOXM1 NINL TNFAIP6 SREBF1 ARHGEF12 AOC3 PENK EML3 ESPL1 PRRC2A RPA3 SLC2A4RG POSTN UBE2M P4HB SLC16A5 RCAN2 LAMA5 CTSK FRZB CBR4
BGN PLAAT3 TM4SF4 PKD2 NUCB1 OIP5 COL4A3 DMBT1 COL3A1 CTNND1 INTS1 GFOD3P PRUNE1 MAOA PRKAR2B AKAP7 CCDC85B COLEC12 HGS WASF1 ARG2 EPAS1 AKR7A2 SEPTIN10 RERE
PLXNB2 CITED2 CAV1 INSIG1 RNASE1 SLC7A8 PBLD DPP4 DOCK4 LGR4 KRT19 TRAPPC4 AURKB CCL18 ID1 ZBED1 POLR2D NAPA SDC2 P4HTM SDC1 THOC6 FBLN2 DDX3Y AP2M1
KIF18B FEN1 LTBP2 GCK PCYT2 CLGN MUC1 EIF2AK2 FAM3C MMP1 SPC25 DNAJA3 OLFM1 SFTPB CYP26B1 ACO1 CRIP2 BRCA1 CBX3 SALL2 BAD NIPSNAP2 JADE2 TSPYL5 POLR2L
SKIC2 GSTA1 GPS1 HMGN4 NPY1R PAPSS1 NUPR1 HADHA SLC25A1 RXRA RAB13 TARDBP HMGB1 NANOG CREB1 GNA11 PGD ENPEP MYO5C TROAP TACC3 CDKN2C STEAP1 SFTPD GLG1
LSM2 SERPING1 ANGEL2 FCGR2B FAM120A PGRMC2 OGFOD3 ALDH1A1 CCL13 ACTL6A PPP3CB EFHC2 EMP3 KLHDC3 CYB5A IPO9 SLC25A6 ANGPTL2 SAXO6 ADIRF SLC35E2B SMCHD1 MARCHF8
